Organism: Homo sapiens
Source: Harmonizome dataset Carcinogenome Chemical Perturbation Carcinogenicity Signatures
Set type: small molecule perturbation
Association: gene-small molecule perturbation associations by differential expression of gene following small molecule perturbation
Measurement: gene expression by L1000 assay

Increased expression (13):
AGR2, ACAA1, COMP, TBX2, CNRIP1, E2F2, ST6GALNAC2, CEP192, MARCO, CTRB1, PLA2G2D, OLFML2B, DCTN3

Decreased expression (28):
- HMG20B (high mobility group 20B)
- CANT1 (calcium activated nucleotidase 1)
- CDC25B (cell division cycle 25B)
- POLR2I (RNA polymerase II subunit I)
- SGK1 (serum/glucocorticoid regulated kinase 1)
- GDF15 (growth differentiation factor 15)
- KRT14 (keratin 14)
- GPX4 (glutathione peroxidase 4)
- TRAPPC3 (trafficking protein particle complex subunit 3)
- MFSD12 (major facilitator superfamily domain containing 12)
- MAP2K2 (mitogen-activated protein kinase kinase 2)
- PARP2 (poly(ADP-ribose) polymerase 2)
- NT5DC2 (5'-nucleotidase domain containing 2)
- SALL1 (spalt like transcription factor 1)
- MAP7D1 (MAP7 domain containing 1)
- APBA3 (amyloid beta precursor protein binding family A member 3)
- CEBPG (CCAAT enhancer binding protein gamma)
- FAM174C (family with sequence similarity 174 member C)
- MGAT4B (alpha-1,3-mannosyl-glycoprotein 4-beta-N-acetylglucosaminyltransferase B)
- RBM34 (RNA binding motif protein 34)
- LSM7 (LSM7 homolog, U6 small nuclear RNA and mRNA degradation associated)
- MSN (moesin)
- CEP112 (centrosomal protein 112)
- ZNF302 (zinc finger protein 302)
- ADPRM (ADP-ribose/CDP-alcohol diphosphatase, manganese dependent)
- GGPS1 (geranylgeranyl diphosphate synthase 1)
- HSPBAP1 (HSPB1 associated protein 1)
- CACTIN (cactin, spliceosome C complex subunit)

Set: CRCGN016_MCF10A.WT.HP_24H:L08
fd & c blue no. 2 33.27 um perturbation at 24 h in MCF10A.WT.HP (Carcinogenome)
